Organism: Homo sapiens
Source: Harmonizome dataset LINCS L1000 CMAP Signatures of Differentially Expressed Genes for Small Molecules
Set type: small molecule perturbation
Association: gene-small molecule associations by differential expression of gene following small molecule perturbation
Measurement: gene expression by L1000 assay

Increased expression (69):
MAGEA12, FADS1, CXCL5, SLC7A1, TYRP1, ADGRA3, PSAT1, CCL20, DDIT4, PPIF, SLC16A1, DDX21, MACF1, TAP1, DDX3X, PRAME, AGT, IL1R2, LOC100505650, CANX, SERPINA1, UGT2B28, PSD3, MLXIP, MAGEA3,
RNASET2, NMU, P2RX5, XPOT, NOLC1, SLC39A8, PRR7, DNASE1L3, SLC7A11, CFB, MFHAS1, CXCL3, SLC27A2, DKC1, CXCL1, DHCR7, FABP5, TMX2, RRAGD, H2BC12, 1060P11.3, BHLHE40, LYZ, PHGDH, CXCL14,
RAB2A, EMP3, AGL, TUBB4B, LRPPRC, LARP1, KCNJ16, LTF, CTBP1, CDC27, EMX2, PDGFC, CXCL8, IL32, MAGEA6, TCP1, SOD2, ABHD6, DDX41

Decreased expression (129):
- CEP15 (centrosomal protein 15)
- CRELD2 (CRELD disulfide isomerase 2)
- THBS1 (thrombospondin 1)
- PEG10 (paternally expressed 10)
- INHBB (inhibin subunit beta B)
- MB (myoglobin)
- SCNN1A (sodium channel epithelial 1 subunit alpha)
- BTG1 (BTG anti-proliferation factor 1)
- HBP1 (HMG-box transcription factor 1)
- TUBA1A (tubulin alpha 1a)
- HOXA5 (homeobox A5)
- SATB1 (SATB homeobox 1)
- LGALS8 (galectin 8)
- BLVRA (biliverdin reductase A)
- AGR2 (anterior gradient 2, protein disulphide isomerase family member)
- APOD (apolipoprotein D)
- TSPAN31 (tetraspanin 31)
- DHRS3 (dehydrogenase/reductase 3)
- IER3 (immediate early response 3)
- TPM1 (tropomyosin 1)
- S100A6 (S100 calcium binding protein A6)
- GAS1 (growth arrest specific 1)
- TMT1A (thiol methyltransferase 1A)
- S100A14 (S100 calcium binding protein A14)
- CAST (calpastatin)
- FABP4 (fatty acid binding protein 4)
- HOXA10 (homeobox A10)
- PIK3IP1 (phosphoinositide-3-kinase interacting protein 1)
- LRP10 (LDL receptor related protein 10)
- FLRT2 (fibronectin leucine rich transmembrane protein 2)
- ACTG2 (actin gamma 2, smooth muscle)
- GNAI1 (G protein subunit alpha i1)
- CLDN4 (claudin 4)
- RABAC1 (Rab acceptor 1)
- S100A10 (S100 calcium binding protein A10)
- LPAR1 (lysophosphatidic acid receptor 1)
- PGAP3 (post-GPI attachment to proteins phospholipase 3)
- NEDD9 (neural precursor cell expressed, developmentally down-regulated 9)
- CYB5A (cytochrome b5 type A)
- TMEM50A (transmembrane protein 50A)
- TGFB3 (transforming growth factor beta 3)
- CYP1B1 (cytochrome P450 family 1 subfamily B member 1)
- APOBEC3G (apolipoprotein B mRNA editing enzyme catalytic subunit 3G)
- EFNA1 (ephrin A1)
- LACTB2 (lactamase beta 2)
- WEE1 (WEE1 G2 checkpoint kinase)
- ALDH1A3 (aldehyde dehydrogenase 1 family member A3)
- TST (thiosulfate sulfurtransferase)
- CEACAM6 (CEA cell adhesion molecule 6)
- STON1 (stonin 1)
- PRKAR2B (protein kinase cAMP-dependent type II regulatory subunit beta)
- CTBP2 (C-terminal binding protein 2)
- EGR3 (early growth response 3)
- MTSS1 (MTSS I-BAR domain containing 1)
- SUCLG2 (succinate-CoA ligase GDP-forming subunit beta)
- CCN2 (cellular communication network factor 2)
- PAPSS2 (3'-phosphoadenosine 5'-phosphosulfate synthase 2)
- SFRP4 (secreted frizzled related protein 4)
- KCNMA1 (potassium calcium-activated channel subfamily M alpha 1)
- DNAJC12 (DnaJ heat shock protein family (Hsp40) member C12)
- ELF3 (E74 like ETS transcription factor 3)
- TRIM2 (tripartite motif containing 2)
- S100P (S100 calcium binding protein P)
- CCNG2 (cyclin G2)
- CDKN1C (cyclin dependent kinase inhibitor 1C)
- GPX2 (glutathione peroxidase 2)
- OAS1 (2'-5'-oligoadenylate synthetase 1)
- FBLN1 (fibulin 1)
- AZGP1 (alpha-2-glycoprotein 1, zinc-binding)
- BCAS1 (brain enriched myelin associated protein 1)
- DDX3Y (DEAD-box helicase 3 Y-linked)
- RAB31 (RAB31, member RAS oncogene family)
- NIPSNAP1 (nipsnap homolog 1)
- AHR (aryl hydrocarbon receptor)
- FXYD3 (FXYD domain containing ion transport regulator 3)
- CCNB2 (cyclin B2)
- CCN1 (cellular communication network factor 1)
- TOX3 (TOX high mobility group box family member 3)
- OPN3 (opsin 3)
- LXN (latexin)
- CDC42EP3 (CDC42 effector protein 3)
- KDM5D (lysine demethylase 5D)
- BCL6 (BCL6 transcription repressor)
- CKAP4 (cytoskeleton associated protein 4)
- KLHDC2 (kelch domain containing 2)
- PYGL (glycogen phosphorylase L)
- FZD2 (frizzled class receptor 2)
- GRB7 (growth factor receptor bound protein 7)
- CAMK2N1 (calcium/calmodulin dependent protein kinase II inhibitor 1)
- ADIPOQ (adiponectin, C1Q and collagen domain containing)
- GSE1 (Gse1 coiled-coil protein)
- PTCH1 (patched 1)
- HEY1 (hes related family bHLH transcription factor with YRPW motif 1)
- MAFF (MAF bZIP transcription factor F)
- ID3 (inhibitor of DNA binding 3)
- SCGB2A2 (secretoglobin family 2A member 2)
- TPM2 (tropomyosin 2)
- GATA3 (GATA binding protein 3)
- PRKCD (protein kinase C delta)
- NEBL (nebulette)
- RPS4Y1 (ribosomal protein S4 Y-linked 1)
- CENPU (centromere protein U)
- UCHL1 (ubiquitin C-terminal hydrolase L1)
- CNN3 (calponin 3)
- TCAF1 (TRPM8 channel associated factor 1)
- COL11A1 (collagen type XI alpha 1 chain)
- KRCC1 (lysine rich coiled-coil 1)
- ADIRF (adipogenesis regulatory factor)
- IFI6 (interferon alpha inducible protein 6)
- CX3CR1 (C-X3-C motif chemokine receptor 1)
- SPDEF (SAM pointed domain containing ETS transcription factor)
- BAMBI (BMP and activin membrane bound inhibitor)
- AQP3 (aquaporin 3 (Gill blood group))
- EIF1AY (eukaryotic translation initiation factor 1A Y-linked)
- GSN (gelsolin)
- MARCKS (myristoylated alanine rich protein kinase C substrate)
- RAP1GAP (RAP1 GTPase activating protein)
- PTPN13 (protein tyrosine phosphatase non-receptor type 13)
- CHRDL1 (chordin like 1)
- EFEMP1 (EGF-like fibulin extracellular matrix protein 1)
- GARRE1 (granule associated Rac and RHOG effector 1)
- PDZD2 (PDZ domain containing 2)
- OBSL1 (obscurin like cytoskeletal adaptor 1)
- GABRP (gamma-aminobutyric acid type A receptor subunit pi)
- CPM (carboxypeptidase M)
- GEM (GTP binding protein overexpressed in skeletal muscle)
- NEFH (neurofilament heavy chain)
- RGCC (regulator of cell cycle)
- IFIT1 (interferon induced protein with tetratricopeptide repeats 1)

Gene list: BRD-K16189898_CHIR-99021_SKBR3_24_h_10_um
